Organism: Homo sapiens
Source: Enrichr library RNAseq Automatic GEO Signatures Human
Set type: genes differentially expressed between conditions of a GEO RNA-seq study

Up-regulated or higher (250):
KRT6B, ACAA2, CTDSP2, SHROOM4, TGFBI, TLN2, FGF1, PLEKHA2, ZFHX3, LAMB3, PPP1R13L, FOXL1, MRTFA, MYORG, RDX, LRP10, IGSF3, BTG1, CLTB, GALNT10, PCMTD1, MMP14, ECM1, CD59, PDIA4,
USP53, KCNN4, SMOX, ANXA5, TSPAN14, CYTH1, F3, BHLHE40, STT3B, TUBB3, SEMA3C, SLC22A3, CERK, IER3, GPRC5A, RASA1, MYOM3, SPTBN5, AC005077.14, PLEK2, NT5E, ITGA3, TMEM50B, HEPHL1, SGPL1,
TINAGL1, PTBP3, SORL1, DPY19L1, SMURF2, CAMSAP2, ARHGEF40, ZNF532, CREB3L2, SEL1L, VCL, PITPNM1, NKD1, H3-3A, GLS, UNC13D, LAMA3, CAPN2, PLAU, HSPA5, IQGAP1, TP53I3, PTPRK, PTK2B, JAG1,
LYPD3, CMTM3, LPAR5, CUEDC1, ZNF185, STK38L, IGF1R, DNAJB9, LAMC2, B4GALT1, CDK2AP2, INAVA, IL13RA1, CCNG2, DNM3, NEK7, JUP, HYOU1, TMCC1, FNBP1L, FERMT1, ADAM19, FSTL3, ZFP36L1, SMAD3,
TES, UBASH3B, ELK3, ABLIM3, RASSF8, S100A2, MTMR11, TNFAIP1, DNAJB2, MBOAT2, IRF6, PCDH1, KIFC3, EPHA4, LPIN1, NDRG1, KDM7A, GJB3, SMTN, TNS4, ACTG1, ANTXR2, ATOSB, EGFR, MAP4K4,
DNAJC3, ULK1, KRT17, BCAR3, NES, CYTH2, PITPNM3, KIAA0040, FOCAD, EFNB2, TFF1, KRT19, CDH3, WNT11, PXN, OCIAD2, SMURF1, CCDC80, CD24, ITGB1, PMEPA1, SKIL, MANF, SLC12A4, ARHGEF18,
ECE1, ITGB5, SEMA7A, SQOR, BMPR2, MYADM, GLIS3, JPT1, NEDD9, HPS4, ITGB6, ALS2CL, KIAA0232, FZR1, ITPRIPL2, CLDN4, INPP4B, XYLT1, RHOC, PDGFB, TUFT1, PTK2, POPDC3, DSC2, FAM131B,
KLF7, MYO10, AHNAK2, EHD4, TXNIP, YPEL5, SERPIND1, EPHB2, MYEOV, FAM168A, HSP90B1, SLC16A3, CDKN1A, UBC, ZBTB38, TLR4, GRB10, AKAP12, DSE, MCL1, PRKCA, ARHGEF2, CARD10, ITGAV, SEMA3F,
DUSP6, TUBA4A, BAIAP2L1, RAB5B, KRT6A, SLC2A1, ATP1B1, GAB2, ITPRID2, C1orf116, CDHR5, GRAMD1A, ATXN1, RHOF, PGM2L1, PLAUR, GASK1B, ATP9A, AMIGO2, KIF3C, ZBED2, ETS1, CBLB, ADGRG1, TTYH3,
ANXA2, FURIN, DPYSL3, FGD6, ITGB8, EMP1, PHLDB1, IL17RD, PALLD, AQP1, SYT13, KLK6, ITGA2, HERPUD1, ACTB, SEMA4C, SERPINB5, TAGLN2, DNAJB11, APAF1, ZSWIM4, STARD4, ARHGAP29, VMP1, ABHD2

Down-regulated or lower (250):
COA7, TMEM97, NOP14, CEBPZ, SLCO4A1, TMEM201, CDCA7L, DDN, BOP1, MARS2, IMP4, XPO5, NOP56, MAL2, HEATR1, POLR3H, CHDH, NOB1, IFRD2, CLCN2, PPAN, SLC20A2, DDX56, PPP1R9B, HS6ST2,
ALDH3A1, CFTR, USP36, GRWD1, DTL, SLC12A2, SLC5A6, PGAM5, CFAP97, TCF4, PMM2, UCK2, MEPCE, RRP15, HSPA8, LMNA, NLE1, SRSF7, BRIX1, REPIN1, HNRNPF, CILK1, SEMA4G, PDCD11, GALNT5,
FKBP4, PNO1, MAB21L4, CISD3, IMP3, PRKAR1B, ANKRD13B, DGKD, JPH1, FARSA, TRMT61A, TRIM14, GEMIN5, ADORA2B, PPIF, SERBP1, NAT10, RRP9, TBC1D30, ERLIN1, RPP25, AIRIM, TRABD2A, WDR12, CDC25A,
SLC29A2, FASTKD4, TENT5A, TFAP4, DPP4, TTLL12, UTP4, TXLNG, CXCL5, URB2, IPO4, KRI1, EFNA3, EXOSC2, TMPRSS4, HNF1A, GNL3, TNFRSF1B, TAF4B, DDX21, ARRB1, FGFBP1, CDC25B, CNBP, NOC3L,
PYCR1, AKAP1, IL17D, CTU2, MYO1B, KCNE3, PELP1, GCNT3, SLC25A10, ADGRF1, TWNK, ABCF2, SLC46A1, SURF6, MEX3A, EIF4A2, NOP58, NOL8, RRP12, RIOX2, CDK4, KLK10, EPN3, TFRC, SFXN4,
LARP1, EHMT2, TNPO2, MRPS2, POLR3G, RSL1D1, ASB13, GEMIN4, POLR1B, RP5-862P8.2, MCM2, THEM6, DHX33, LTV1, SEMA3A, POLR1G, NUCLEOLIN, LYAR, NAMPT, CLDN2, ZNF692, MGAT5, QSOX2, UBE2G2, NOL6,
MUC20, RRP1, PTPRO, SLC25A22, HK2, WDR36, TPRN, NOL11, MYC, DNAJA3, NEU3, ALDH1B1, HPDL, RRS1, UMPS, SPNS2, PPAT, CYB5B, FAM53B, GTPBP4, MRPS12, EIF4B, C19orf48P, RBBP8NL, PUM3,
POLE3, MLLT1, CHERP, METTL13, NOP2, FBXO41, RRP1B, TSR1, UTP20, FJX1, JAG2, SRM, RAPGEFL1, SLC19A1, DDX10, ARMC6, KITLG, DKC1, TASOR2, IL1R2, AATF, TYSND1, CCDC86, NOLC1, PES1,
UTP14A, PWP2, EXOSC4, ATAD3B, GNE, CDCA7, ARID5B, DHX37, WDR74, CLUH, AGAP3, TRAP1, KRT20, MYBBP1A, PUS7, FAAP100, ISG20L2, JMJD4, MANEAL, ABCE1, PNN, TOMM40, GPATCH4, ALDH18A1, PPRC1,
KAT2A, NOP16, LTBR, PALD1, RPUSD1, FARSB, TLCD1, POLR1A, E2F5, MTSS2, EPS8, AMPD2, LGR5, MRPL12, DPH2, WDR43, PEX5, WDR3, DHX34, SEH1L, ESRRA, MRTO4, ABCC2, MRPS26, NCR3LG1

Gene list: Fet Treated Rspo1 Tgfβ1 GSE103650 2
Study: GSE103650
